Organism: Mus musculus
Source: Enrichr library RNAseq Automatic GEO Signatures Mouse
Set type: genes differentially expressed between conditions of a GEO RNA-seq study

Up-regulated or higher (250):
1810065E05Rik 2310034G01Rik Aff1 Afg3l1 Agap2 AI429214 Aldh1a1 Aldh7a1 Alkbh5 Ank3 Ankrd2 Ano6 Ap3m2 Ap5b1 Arhgap11a Basp1 BC064078 Bhlhe41 Birc5 C1ra C1rb C4b C77370 Cass4 Ccl12
Cd163 Cd209b Cd209g Cd300ld5 Cd5l Cdc42ep3 Cdhr1 Cebpb Ch25h Chka Chst2 Clca2 Cldn1 Clec10a Clec12a Clec3b Cmtm7 Col16a1 Cpm Cryab Cspg5 Cxcl13 Cyp24a1 Cyrib Dab2ip
Dcn Dhrs3 Dhx9 Dnal1 Doc2b Dpp4 Ehf Epn3 Fam174b Far1 Fbln1 Fcamr Fen1 Fgd3 Fgr Fkbp5 Fndc7 Folr2 Foxi1 Gabra3 Gcc2 Gdpd5 Gje1 Glipr2 Gm10052
Gm10182 Gm10240 Gm12263 Gm12663 Gm13047 GM13225 Gm13370 Gm13394 Gm15195 Gm15772 Gm16425 Gm17383 Gm19587 Gm44958 Gm5898 Gm6311 Gm6451 Gm6563 Gm6594 Gm6916 Gm7293 Gm7785 Gm7809 Gm8918 Gm9522
Gna15 Golga4 Golgb1 Gpc3 Gprc5b Gsdma Gsdmc H2ac1 H2bc23 Hebp1 Hes1 Hmgcs2 Ifi202b Igfn1 Igsf21 Inava Inpp4b Kcnn4 Kctd14 Kif1b Klhdc7a Kntc1 Krt7 Leprotl1 Lmx1a
Lpgat1 Lvrn Ly6a Lypd8l Lyplal1 Mafb Masp2 Lpcat4 Mgam Mrc1 Mtus2 Mybpc1 Myh1 Myoc Myrip N4bp2 Nanos3 Nav3 Nek2 Niban3 Noct Nod2 Nol4l Npas2 Nptx2
Nrcam Olah Pcdh11x Pcdhga3 Pde4c Pde4dip Pgap4 Pi16 Pianp Pik3r1 Pkm Plekha2 Plekhg3 Ppp1r1b Prr15l Prtn3 Psat1 Pycr2 Rab11fip4 Rad51ap1 Rcn2 Ret Rgs7 Rims2 Zfp36
Rnf144b RP23-145I16.3 RP23-313J14.7 Rpl15-ps2 Rpl17-ps8 Satb1 Saxo6 Scara5 Scgb2b27 Scml4 Sdc2 Sec14l2 Septin9 Serping1 Sgip1 Shisa5 Slc16a12 Slc25a48 Slc26a2 Slc28a3 Slc35e4 Slc38a6 Slc41a2 Slc5a8 Slc6a4
Slc9a9 Slco5a1 Smtnl2 Sncg Spata13 Speer4d Spink5 St6galnac2 Stac2 Stc1 Stk17b Strn Sulf2 Susd3 Syt13 Tead4 Tenm2 Thg1l Thrsp Timp2 Tlcd2 Tmem144 Tmem54 Tnfrsf21 Tnk1
Tob2 Trim2 Trim56 Trmo Tspyl4 Tubb2a Tubb2b Tvp23b Utp14b Vav2 Wfdc12 Wfdc5 Wwc1 Ywhaq-ps1 Zbtb1 Zbtb40 Zbtb47 Zfp268 Zfp36l2 Zfp605 Zfp750 Zfp937 Zfp985 Zfp993 Zmynd8

Down-regulated or lower (250):
3000002C10Rik, 6030458C11Rik, Actc1, Ak9, Akr1e1, Alad, Alb, Aldoc, Amy2a5, Apln, Arg1, Arl4a, Atp2b2, B3galt6, B3gnt3, BC023105, Bcl2l14, Bmp1, Ca11, Ca4, Casp4, Casp8, Catspere2, Cav2, Ccbe1,
Ccdc74a, Ceacam10, Cep85, Chchd10, Chd9, Cish, Cldn8, Cmtm8, Cnbd2, Cntnap3, Col20a1, Col9a1, Coq8a, Cptp, Creb3l1, Cripto, Crispld2, Cst3, Ctsc, Ctsz, CU041226.1, Cxcl14, Cyp4f17, D630039A03Rik, Dmd,
Dpp7, Egln3, Egr1, Eif3s6-ps2, Eif3s6-ps4, Eno1, Eri1, Ext1, Fam167b, Fat2, Fblim1, Fbxo44, Flcn, Fut8, Gbp6, Rgs16, Gid4, Glb1, Glrx, Glycam1, Gm13655, Gm14226, Gm17040, Gm18551, Gm19680,
Gm20521, GM20721, Gm2888, Gm2897, Gm2a, Gm3002, Gm3099, Gm3512, Gm3752, Gm5458, Gm5619, Gm5915, Gm5970, Gm8297, Gnb4, Gpsm2, Guk1, H2-Q2, H2-T13, H2ac25, Hdac1, Hdhd3, Hmgn2, Hs3st3b1, Iffo2,
Ifi47, Igf2, Igsf3, Iigp1, Ikzf4, Il11ra3, Il15, Il18r1, Il23a, Il4ra, Irx3os, Isg20, Itga6, Itgb5, Kazn, Kctd4, Krt5, Krt78, Lama1, Lgals12, Llgl1, Lmna, Lrrn2, Lyrm7, Man2b1,
Map4, Mapk4, Matn2, Mdfic, Me3, Mfhas1, Miga1, Mki67, Mkx, Mlh1, Mmp16, Mocs1, Mprip, Mri1, Mtrnr2l7, Mup3, Mup5, Mup9, Mxi1, Naf1, NAT6, Nbeal2, Nedd4l, Nfkbiz, Nhlrc3,
Nrep, Nsmf, Ocstamp, Odc1, Osr1, Oxtr, Pard6g, Pcdhb11, Pck2, Pcp4, Pcsk4, Pdgfd, Pemt, Pgap2, Phldb1, Plce1, Plcl1, Plgrkt, Plk2, Plpp4, Plppr4, Plscr1, Pmepa1, Prdx4, Prkab1,
Pkd2, Prok1, Prss35, Ptger4, Pusl1, Rab6b, Rai14, Rasl12, Rassf6, Rbpms, Retreg1, Rgs8, Rnaseh2a, RP24-160I20.1, Rpia, Rpl15-ps3, Rpl21, Rpl26, Rps26, Scpep1, Selenop, Serpina11, Sftpd, Sh2d4a, Sik1,
Slc13a1, Slc25a17, Slc30a2, Slc39a11, Slc50a1, Slc7a2, Slc7a6, Slc9a4, Slco4c1, Slfn2, Snn, Acat2, Socs2, Spag5, Spock1, Spry2, St7, Stat5a, Stat5b, Steap2, Tacr1, Tbc1d9, Tchh, Tdgf1-ps1, Timm8b,
Tlcd1, Tlnrd1, Tma16, Tmem125, Tmem240, Tmsb15b1, Tnfrsf11b, Tnxa, Tppp3, Tpt1-ps3, Trib3, Trpv3, Tspan2, Tspan8, Ubl7, Ublcp1, Vstm5, Wap, Wdr86, Zfp961, Zfp982, Zfp991, Zkscan17, Znf41-ps, Zscan10

Gene set: Autoregulatory Mammary-Specific Stat5 Functions GSE72724 2
Study: GSE72724
